Organism: Homo sapiens
Source: Harmonizome dataset LINCS L1000 CMAP Chemical Perturbation Consensus Signatures
Set type: small molecule perturbation
Association: gene-small molecule associations by differential expression of gene following small molecule perturbation
Measurement: gene expression by L1000 assay

Increased expression (1):
CHMP4A

Decreased expression (2):
- TOPBP1 (DNA topoisomerase II binding protein 1)
- METRN (meteorin, glial cell differentiation regulator)

Gene list: BRD-K48804356
